Organism: Homo sapiens
Source: BioGRID ORCS
Library: Human Kinase Domain-Focused CRISPR Knockout Library (CRISPRn, knockout, Cas9)
Format: Pool, negative selection
Genes scored: 479
Analysis: Log2 Fold Change (L2FC)
Hit criterion: Score.1 (CRISPR Score (CS)) < -1.5
Study: Tarumoto Y (2018), PMID 29526696

Hits (35):
- CDK7 (cyclin dependent kinase 7): CRISPR Score (CS) -6.37
- WEE1 (WEE1 G2 checkpoint kinase): CRISPR Score (CS) -6.13
- PRP4K (pre-mRNA processing factor kinase PRP4K): CRISPR Score (CS) -6.01
- CSNK1A1 (casein kinase 1 alpha 1): CRISPR Score (CS) -5.83
- ATR (ATR checkpoint kinase): CRISPR Score (CS) -5.67
- RIOK1 (RIO kinase 1): CRISPR Score (CS) -5.6
- TRRAP (transformation/transcription domain associated protein): CRISPR Score (CS) -5.29
- GAK (cyclin G associated kinase): CRISPR Score (CS) -4.83
- PKMYT1 (protein kinase, membrane associated tyrosine/threonine 1): CRISPR Score (CS) -4.8
- CDK11B (cyclin dependent kinase 11B): CRISPR Score (CS) -4.56
- PLK1 (polo like kinase 1): CRISPR Score (CS) -4.48
- BUB1B (BUB1 mitotic checkpoint serine/threonine kinase B): CRISPR Score (CS) -4.09
- CDC7 (cell division cycle 7): CRISPR Score (CS) -3.81
- CDK9 (cyclin dependent kinase 9): CRISPR Score (CS) -3.61
- RIOK2 (RIO kinase 2): CRISPR Score (CS) -3.36
- CHEK1 (checkpoint kinase 1): CRISPR Score (CS) -3.18
- CDK1 (cyclin dependent kinase 1): CRISPR Score (CS) -3.13
- PKN2 (protein kinase N2): CRISPR Score (CS) -3.1
- AURKB (aurora kinase B): CRISPR Score (CS) -3
- WNK1 (WNK lysine deficient protein kinase 1): CRISPR Score (CS) -2.79
- AURKA (aurora kinase A): CRISPR Score (CS) -2.58
- SMG1 (SMG1 nonsense mediated mRNA decay associated PI3K related kinase): CRISPR Score (CS) -2.4
- TTK (TTK protein kinase): CRISPR Score (CS) -2.28
- ERBB3 (erb-b2 receptor tyrosine kinase 3): CRISPR Score (CS) -2.17
- MAP3K7 (mitogen-activated protein kinase kinase kinase 7): CRISPR Score (CS) -2.03
- ERBB2 (erb-b2 receptor tyrosine kinase 2): CRISPR Score (CS) -1.87
- CDK2 (cyclin dependent kinase 2): CRISPR Score (CS) -1.85
- CIT (citron rho-interacting serine/threonine kinase): CRISPR Score (CS) -1.77
- MYLK2 (myosin light chain kinase 2): CRISPR Score (CS) -1.76
- EGFR (epidermal growth factor receptor): CRISPR Score (CS) -1.75
- MTOR (mechanistic target of rapamycin kinase): CRISPR Score (CS) -1.67
- CDK3 (cyclin dependent kinase 3): CRISPR Score (CS) -1.66
- CSNK1E (casein kinase 1 epsilon): CRISPR Score (CS) -1.65
- PDK2 (pyruvate dehydrogenase kinase 2): CRISPR Score (CS) -1.57
- AKT2 (AKT serine/threonine kinase 2): CRISPR Score (CS) -1.56

Screen: Cell-essential genes from a targeted transcription factor screen in BxPC-3
this is not a genome-wide screen; the authors screened a targeted kinase domain library in AML versus non-AML cells
Cells: BxPC-3 (Pancreatic Adenocarcinoma Cell Line)
Setup: Timecourse, 12 Doublings
Phenotype: cell proliferation
